Gene set: BRD-K79222491_2-morpholino-9-(thiophen-3-yl)-N-((5-(trifluoromethyl)-1H-benzo[d]imidazol-2-yl)methyl)-9H-purin-6-amine_A549_6.0_h_10.0_um
Species: Homo sapiens
Database: Harmonizome dataset LINCS L1000 CMAP Signatures of Differentially Expressed Genes for Small Molecules
Set type: small molecule perturbation
Association: gene-small molecule associations by differential expression of gene following small molecule perturbation
Measurement: gene expression by L1000 assay

Increased expression (125):
RGS5 AQP1 ATP2C1 SMYD3 CD36 ISG15 AZGP1 RGS16 RBP1 SULF1 H2BC5 CD93 1060P11.3 ADIRF LGALS3 DPYSL3 PSPH EGR1 EGFL6 MSRA LAPTM4B COL10A1 PYCARD CRIP2 CAV1
ARG2 BTG2 TPM2 IGL DKK3 ITM2A IER3 PLPBP IFITM1 FLT1 LRRC17 IFIT1 LUM IGFBP2 WLS DCN FILIP1L GPM6A TIMP3 PVALB CD14 PTGS1 IGFBP5 PLAU A2M
ORM1 PRR15L CD47 TMEM158 ADGRA2 G0S2 ANPEP ADAM9 LRRC15 CD9 RCBTB2 TUBA1A SPARC CCL2 IDH2 SERPINA1 TMSB15A CDH1 AEBP1 GNA15 VTCN1 COL3A1 RARRES2 IFI6 PLN
RUBCNL CYP4B1 MATN2 POSTN NEFH GM2A PCP4 HES1 MXRA5 MAN1A1 ASPN THBS2 CEP15 ALDH5A1 LAMP2 CFB NEBL EFEMP1 PLVAP CA2 CLDN3 TCF4 OLFM4 HOXB2 MAGT1
IFITM3 BBLN ERP44 EIF5A ACTA2 TNFSF10 AQP9 CPE MSMB TNNT1 INHBA ACOT7 MMP9 KRT19 PBX3 CRABP2 CFD DPYD BLNK COL1A2 DHCR24 PLBD1 SCG2 SCNN1A SDC2

Decreased expression (190):
BAG5, MPHOSPH10, BASP1, SACS, UPK1B, DAPK1, RAE1, UGCG, WIPF2, TENT5C, GOLPH3L, TCN1, TSPYL5, NOP16, PLAGL2, SUV39H1, SPATA2, DDX28, CCNA2, FOXD1, VPS37B, CDC6, DNAJC2, CEBPZ, PSMD11,
FGF13, GABPB1, TAF4, RANBP2, RNPS1, CDC14B, WAC, SLC19A2, LRIF1, WDR82, DDIT4, GRWD1, MSL2, NKX3-1, KYNU, BRPF1, WEE1, TMEM11, PPRC1, GGNBP2, MSH6, KEAP1, DNAJB1, YRDC, ZNF207,
ADNP, SCAF8, TASOR2, CDCA4, NRIP1, BAG3, ASXL2, CDK7, TLE3, NPAS2, DUSP5, FOSL1, TBP, CDC25A, CHSY1, EFHD2, MRPS30, TNPO1, PLK1, ARHGEF2, FASTKD5, SRC, ZBTB1, ISG20L2, TSC22D2,
PPFIBP2, RBM14, RBM15, USP7, BLCAP, SLC20A1, TSKU, RNMT, RPL36AL, WTAP, EIF5, RRP1B, JADE2, EED, COIL, SIK1, SETD5, UTP3, SMAD3, MED1, ABCF3, RAP2B, RHOF, MCL1, PAK4,
CA12, USP6NL, TRIAP1, NET1, ABL1, CASC3, RRS1, MTF2, POLR1G, ILF3, AURKA, RNF4, RUNX3, MAFF, DYRK1A, JADE1, USP22, KANSL2, KLF4, EIF4B, DKK1, TXLNA, SETD1B, RSRC2, HJURP,
RNF139, HSPA8, KDM5B, MARCKS, TGFBI, CHPT1, YTHDF1, HSPH1, SPRR1A, RNF114, RBM39, ALDH3A1, POLR1D, USP1, DBF4, TP53BP2, CDC25B, DDX42, GOSR1, ARID1A, SERTAD2, MSL1, MAPK6, TIPARP, NOP56,
NUP98, EEIG1, HOXC6, TLE1, WDR6, YTHDC1, NOL11, ZCCHC8, MYO10, ZNF146, MPRIP, SON, AKR1B10, HMOX1, TIMM9, DUSP4, KDM2A, GLIPR1, YTHDF2, NUP62, NGDN, AMD1, CEBPB, MAP3K4, IGFBP4,
SPRY2, CCDC59, UBAP2L, CHERP, RPS11, FOXJ3, IMP3, JMJD6, KRT7, NUP50, TGIF1, NXT1, ADNP2, CDKN1B, RAD9A
